Positive regulators of ASCL1 in Jurkat
Homo sapiens, BioGRID ORCS

ASCL1-DCK* expression sensitized Jurkat cells to BVdU, cells were then infected with an sgRNA library and exposed to BVdU and screened for enriched sgRNAs, suggesting that the KO of the hit gene resulted in increased growth on BVdU and the gene normally results in increased ASCL1 levels

Cells: Jurkat (T-lymphoblastic leukemia cell line)
Setup: Timecourse, 25 Days
Phenotype: protein/peptide accumulation
Library: Targeted cancer-relevant druggable genes (CP1080, M-AB34) (Kaelin, 2021) (CRISPRn, knockout, Cas9)
Format: Pool, phenotype screen
Genes scored: 420
Analysis: STARS
Hit criterion: Score.3 (FDR) < 0.25
Study: Koduri V (2021), PMID 33547076

Hits (5):
- CDK2 (cyclin dependent kinase 2): STARS Score 8.7
- UCHL5 (ubiquitin C-terminal hydrolase L5): STARS Score 6.12
- USP10 (ubiquitin specific peptidase 10): STARS Score 5.05
- CERS6 (ceramide synthase 6): STARS Score 3.95
- GOT1 (glutamic-oxaloacetic transaminase 1): STARS Score 3.91
